Organism: Homo sapiens
Source: Enrichr library LINCS L1000 Chem Pert
Set type: genes differentially expressed after treatment with a drug or compound
Resource: https://clue.io/

Up-regulated or higher (97):
- ABCA6 (ATP binding cassette subfamily A member 6)
- ABCF2 (ATP binding cassette subfamily F member 2)
- ADAM10 (ADAM metallopeptidase domain 10)
- ADCY2 (adenylate cyclase 2)
- AHR (aryl hydrocarbon receptor)
- AK2 (adenylate kinase 2)
- ALG12 (ALG12 alpha-1,6-mannosyltransferase)
- ALMS1 (ALMS1 centrosome and basal body associated protein)
- APEH (acylaminoacyl-peptide hydrolase)
- APMAP (adipocyte plasma membrane associated protein)
- ARHGAP25 (Rho GTPase activating protein 25)
- ASAP3 (ArfGAP with SH3 domain, ankyrin repeat and PH domain 3)
- ASIC2 (acid sensing ion channel subunit 2)
- ASRGL1 (asparaginase and isoaspartyl peptidase 1)
- BRCA2 (BRCA2 DNA repair associated)
- C2CD5 (C2 calcium dependent domain containing 5)
- C6orf62 (chromosome 6 open reading frame 62)
- CASP10 (caspase 10)
- CBLL1 (Cbl proto-oncogene like 1)
- CCL25 (C-C motif chemokine ligand 25)
- CCL5 (C-C motif chemokine ligand 5)
- CCR9 (C-C motif chemokine receptor 9)
- CD40 (CD40 molecule)
- CD80 (CD80 molecule)
- CDH3 (cadherin 3)
- CDHR1 (cadherin related family member 1)
- COPS8 (COP9 signalosome subunit 8)
- CREB1 (cAMP responsive element binding protein 1)
- CYP2J2 (cytochrome P450 family 2 subfamily J member 2)
- CYP3A43 (cytochrome P450 family 3 subfamily A member 43)
- DNAH9 (dynein axonemal heavy chain 9)
- DPF2 (double PHD fingers 2)
- DR1 (down-regulator of transcription 1)
- DYNC2LI1 (dynein cytoplasmic 2 light intermediate chain 1)
- DYRK1B (dual specificity tyrosine phosphorylation regulated kinase 1B)
- EGF (epidermal growth factor)
- EHMT1 (euchromatic histone lysine methyltransferase 1)
- ELK1 (ETS transcription factor ELK1)
- EPOR (erythropoietin receptor)
- FAM13B (family with sequence similarity 13 member B)
- FAM149B1 (family with sequence similarity 149 member B1)
- FBXO9 (F-box protein 9)
- FDFT1 (farnesyl-diphosphate farnesyltransferase 1)
- FERMT2 (FERM domain containing kindlin 2)
- FFAR2 (free fatty acid receptor 2)
- GAPDH (glyceraldehyde-3-phosphate dehydrogenase)
- GARRE1 (granule associated Rac and RHOG effector 1)
- GPER1 (G protein-coupled estrogen receptor 1)
- GPX3 (glutathione peroxidase 3)
- GREM2 (gremlin 2, DAN family BMP antagonist)
- GYG2 (glycogenin 2)
- HEMK1 (HemK methyltransferase 1, mitochondrial release factors N(5)-glutamine)
- HNF4G (hepatocyte nuclear factor 4 gamma)
- HNRNPH2 (heterogeneous nuclear ribonucleoprotein H2)
- HOPX (HOP homeobox)
- HSD17B11 (hydroxysteroid 17-beta dehydrogenase 11)
- HSPA13 (heat shock protein family A (Hsp70) member 13)
- ITGA8 (integrin subunit alpha 8)
- ITGB3 (integrin subunit beta 3)
- JMJD7 (jumonji domain containing 7)
- KLK13 (kallikrein related peptidase 13)
- MVB12B (multivesicular body subunit 12B)
- NMT1 (N-myristoyltransferase 1)
- NPR2 (natriuretic peptide receptor 2)
- NQO2 (N-ribosyldihydronicotinamide:quinone dehydrogenase 2)
- NR2F6 (nuclear receptor subfamily 2 group F member 6)
- OXA1L (OXA1L mitochondrial inner membrane insertase)
- PGM1 (phosphoglucomutase 1)
- PHKG2 (phosphorylase kinase catalytic subunit gamma 2)
- PMPCA (peptidase, mitochondrial processing subunit alpha)
- PNLIPRP2 (pancreatic lipase related protein 2 (gene/pseudogene))
- POLE2 (DNA polymerase epsilon 2, accessory subunit)
- PPIL2 (peptidylprolyl isomerase like 2)
- PRAF2 (PRA1 domain family member 2)
- RARB (retinoic acid receptor beta)
- RPP38 (ribonuclease P/MRP subunit p38)
- RPS6KA1 (ribosomal protein S6 kinase A1)
- SMG7-AS1 (SMG7 antisense RNA 1)
- SMYD3 (SET and MYND domain containing 3)
- SNCA (synuclein alpha)
- ST3GAL6 (ST3 beta-galactoside alpha-2,3-sialyltransferase 6)
- TACC2 (transforming acidic coiled-coil containing protein 2)
- TRIM13 (tripartite motif containing 13)
- XPNPEP1 (X-prolyl aminopeptidase 1)
- ZNF783 (zinc finger protein 783)
- ZNF787 (zinc finger protein 787)
- ZNF79 (zinc finger protein 79)
- ZNF821 (zinc finger protein 821)
- ZNF839 (zinc finger protein 839)
- ZNHIT2 (zinc finger HIT-type containing 2)
- ZNHIT3 (zinc finger HIT-type containing 3)
- ZNHIT6 (zinc finger HIT-type containing 6)
- ZPBP (zona pellucida binding protein)
- ZSCAN12 (zinc finger and SCAN domain containing 12)
- ZSCAN16 (zinc finger and SCAN domain containing 16)
- ZYX (zyxin)
- ZZEF1 (zinc finger ZZ-type and EF-hand domain containing 1)

Down-regulated or lower (70):
- AAK1 (AP2 associated kinase 1)
- ABCB1 (ATP binding cassette subfamily B member 1)
- AKTIP (AKT interacting protein)
- ANXA11 (annexin A11)
- ANXA2P1 (annexin A2 pseudogene 1)
- ARF6 (ARF GTPase 6)
- ARHGAP32 (Rho GTPase activating protein 32)
- ARHGAP33 (Rho GTPase activating protein 33)
- ATXN2 (ataxin 2)
- BABAM2 (BRISC and BRCA1 A complex member 2)
- BEST2 (bestrophin 2)
- BIN3 (bridging integrator 3)
- BPESC1 (blepharophimosis, epicanthus inversus and ptosis candidate 1)
- CAPN1 (calpain 1)
- CASKIN2 (CASK interacting protein 2)
- CCDC85B (coiled-coil domain containing 85B)
- CCHCR1 (coiled-coil alpha-helical rod protein 1)
- CD7 (CD7 molecule)
- CDK10 (cyclin dependent kinase 10)
- CEP135 (centrosomal protein 135)
- CEP57 (centrosomal protein 57)
- CHRNA5 (cholinergic receptor nicotinic alpha 5 subunit)
- CIZ1 (CDKN1A interacting zinc finger protein 1)
- CLCN7 (Cl-/H+ antiporter 7)
- CLEC16A (C-type lectin domain containing 16A)
- CLEC7A (C-type lectin domain containing 7A)
- CLTA (clathrin light chain A)
- CNOT2 (CCR4-NOT transcription complex subunit 2)
- COL4A3 (collagen type IV alpha 3 chain)
- DMAC2 (distal membrane arm assembly component 2)
- DNPH1 (2'-deoxynucleoside 5'-phosphate N-hydrolase 1)
- DNTTIP2 (deoxynucleotidyltransferase terminal interacting protein 2)
- DYRK1B (dual specificity tyrosine phosphorylation regulated kinase 1B)
- ECEL1 (endothelin converting enzyme like 1)
- EIF2S1 (eukaryotic translation initiation factor 2 subunit alpha)
- EIF4B (eukaryotic translation initiation factor 4B)
- EIF5A (eukaryotic translation initiation factor 5A)
- FKBP14 (FKBP prolyl isomerase 14)
- FOXM1 (forkhead box M1)
- GABBR1 (gamma-aminobutyric acid type B receptor subunit 1)
- HBB (hemoglobin subunit beta)
- HSPH1 (heat shock protein family H (Hsp110) member 1)
- HUNK (hormonally up-regulated Neu-associated kinase)
- ITCH (itchy E3 ubiquitin protein ligase)
- KIFBP (kinesin family binding protein)
- KLHL35 (kelch like family member 35)
- KNOP1 (lysine rich nucleolar protein 1)
- KRT19P2 (keratin 19 pseudogene 2)
- LDLRAP1 (low density lipoprotein receptor adaptor protein 1)
- LINC00472 (long independently transcribed non-coding RNA 472)
- LRRC14 (leucine rich repeat containing 14)
- MAP2K2 (mitogen-activated protein kinase kinase 2)
- MBNL2 (muscleblind like splicing regulator 2)
- MELK (maternal embryonic leucine zipper kinase)
- MSH6 (mutS homolog 6)
- MTMR7 (myotubularin related protein 7)
- NARS1 (asparaginyl-tRNA synthetase 1)
- NCR3 (natural cytotoxicity triggering receptor 3)
- NR2E1 (nuclear receptor subfamily 2 group E member 1)
- NR2E3 (nuclear receptor subfamily 2 group E member 3)
- NRXN3 (neurexin 3)
- PFDN1 (prefoldin subunit 1)
- PIN1 (peptidylprolyl cis/trans isomerase, NIMA-interacting 1)
- PNMA2 (PNMA family member 2)
- PSMA7 (proteasome 20S subunit alpha 7)
- PVALB (parvalbumin)
- PVR (PVR cell adhesion molecule)
- STX1A (syntaxin 1A)
- TOX4 (TOX high mobility group box family member 4)
- WASHC3 (WASH complex subunit 3)

Gene set: CPC018 A549 24H-cgp 53353-10.0
